Organism: Homo sapiens
Source: Harmonizome dataset Tahoe Therapeutics Tahoe 100M Perturbation Atlas
Set type: drug perturbation
Association: gene-drug perturbation associations by differential expression of gene following drug perturbation
Measurement: gene expression by RNA-seq

Increased expression (100):
ELL2, FLNB, NAV3, SRRM2, ZNF438, ARHGAP22, IMMP2L, AKAP12, ITGB1, STAT1, SMURF2, EEF2, IARS1, MCL1, NAV2, PHC2, ABL2, HSPA9, MAPKAP1, HDAC9, JMJD1C, DST, UAP1, ENTPD7, TXNRD1,
LRBA, FLNA, PHLDA1, MMAB, TBC1D5, MACF1, FHL2, RIGI, EIF2AK2, ANTXR2, TRIM44, ATP13A3, ITPR2, DDX60L, TRIP12, C2CD2, ASPH, FHIT, RASA2, ABL1, TFPI, BNC2, ANXA5, RBPJ, PRKDC,
EMP1, MX1, CRIM1, MYH9, CACNA2D1, HNRNPR, RAD51B, ADTRP, ZEB1, SGMS2, RPL3, STRIP2, SETX, EXOC4, DGKI, MAST4, UPP1, EFNB2, HSPA8, IFI16, NPC1, SIPA1L1, PLSCR1, UBC, MYC,
FER, WWOX, DYNC1H1, RGMB, LRMDA, LAMC1, DOCK4, CD68, SCMH1, SGIP1, SERPINA2, CORO1C, CDK17, EFL1, CAPRIN2, VPS13B, VPS13C, PCBP2, ZBTB38, TM4SF19, TRIM14, WDFY3, ADAR, NUP188, SPTAN1

Decreased expression (100):
- MT2A (metallothionein 2A)
- HSPA5 (heat shock protein family A (Hsp70) member 5)
- ACTG1 (actin gamma 1)
- RPS6 (ribosomal protein S6)
- RPLP1 (ribosomal protein lateral stalk subunit P1)
- RPL35A (ribosomal protein L35a)
- RPL12 (ribosomal protein L12)
- TMSB10 (thymosin beta 10)
- RPL23 (ribosomal protein L23)
- RPL8 (ribosomal protein L8)
- GAPDH (glyceraldehyde-3-phosphate dehydrogenase)
- RPS19 (ribosomal protein S19)
- RPS8 (ribosomal protein S8)
- RPLP2 (ribosomal protein lateral stalk subunit P2)
- TPT1 (tumor protein, translationally-controlled 1)
- RPS21 (ribosomal protein S21)
- RPL7A (ribosomal protein L7a)
- RPS3 (ribosomal protein S3)
- PTMA (prothymosin alpha)
- RPLP0 (ribosomal protein lateral stalk subunit P0)
- RPL34 (ribosomal protein L34)
- RPL35 (ribosomal protein L35)
- RPL36 (ribosomal protein L36)
- RPL32 (ribosomal protein L32)
- RPL19 (ribosomal protein L19)
- RPL30 (ribosomal protein L30)
- RPS29 (ribosomal protein S29)
- RPL7 (ribosomal protein L7)
- RPL9 (ribosomal protein L9)
- RPL13A (ribosomal protein L13a)
- RPL26 (ribosomal protein L26)
- LOC112694756 (uncharaterized LOC112694756)
- LAMB3 (laminin subunit beta 3)
- RPL37A (ribosomal protein L37a)
- RPL11 (ribosomal protein L11)
- EIF1 (eukaryotic translation initiation factor 1)
- MTDH (metadherin)
- RPS27A (ribosomal protein S27a)
- RPS16 (ribosomal protein S16)
- RPS4X (ribosomal protein S4 X-linked)
- RPS12 (ribosomal protein S12)
- RPL18 (ribosomal protein L18)
- RPS24 (ribosomal protein S24)
- RPL31 (ribosomal protein L31)
- NAP1L1 (nucleosome assembly protein 1 like 1)
- TTR (transthyretin)
- RPS13 (ribosomal protein S13)
- S100A2 (S100 calcium binding protein A2)
- RPS20 (ribosomal protein S20)
- RPL28 (ribosomal protein L28)
- UQCRB (ubiquinol-cytochrome c reductase binding protein)
- GNAS (GNAS complex locus)
- HSP90B1 (heat shock protein 90 beta family member 1)
- RPS5 (ribosomal protein S5)
- S100A9 (S100 calcium binding protein A9)
- FTL (ferritin light chain)
- HNRNPH1 (heterogeneous nuclear ribonucleoprotein H1)
- RPS23 (ribosomal protein S23)
- RPL36A (ribosomal protein L36a)
- EEF1D (eukaryotic translation elongation factor 1 delta)
- RAD21 (RAD21 cohesin complex component)
- EIF3H (eukaryotic translation initiation factor 3 subunit H)
- NPM1 (nucleophosmin 1)
- KDM3A (lysine demethylase 3A)
- ACSL4 (acyl-CoA synthetase long chain family member 4)
- RPS25 (ribosomal protein S25)
- RPS11 (ribosomal protein S11)
- RPS14 (ribosomal protein S14)
- RPL27A (ribosomal protein L27a)
- RPS27 (ribosomal protein S27)
- MYL12A (myosin light chain 12A)
- RPL5 (ribosomal protein L5)
- RPS15 (ribosomal protein S15)
- SSR3 (signal sequence receptor subunit 3)
- DLC1 (DLC1 Rho GTPase activating protein)
- HNRNPA2B1 (heterogeneous nuclear ribonucleoprotein A2/B1)
- RPL27 (ribosomal protein L27)
- RPL10A (ribosomal protein L10a)
- RACK1 (receptor for activated C kinase 1)
- STAU1 (staufen double-stranded RNA binding protein 1)
- MYL12B (myosin light chain 12B)
- RPS17 (ribosomal protein S17)
- RPS10 (ribosomal protein S10)
- ARPC2 (actin related protein 2/3 complex subunit 2)
- GARS1 (glycyl-tRNA synthetase 1)
- RPL38 (ribosomal protein L38)
- SLC20A2 (solute carrier family 20 member 2)
- CANX (calnexin)
- SF3B2 (splicing factor 3b subunit 2)
- PFN1 (profilin 1)
- POTEF (POTE ankyrin domain family member F)
- RLF (RLF zinc finger)
- ANKRD17 (ankyrin repeat domain 17)
- PA2G4 (proliferation-associated 2G4)
- HMGA1 (high mobility group AT-hook 1)
- CELF1 (CUGBP Elav-like family member 1)
- NIPBL (NIPBL cohesin loading factor)
- RPL36AL (ribosomal protein L36a like)
- TAF1D (TATA-box binding protein associated factor, RNA polymerase I subunit D)
- EIF5B (eukaryotic translation initiation factor 5B)

Set: Pyridoxine (hydrochloride)_RKO
Pyridoxine (hydrochloride) perturbation in RKO cell line (Tahoe Therapeutics)
